CRCGN014_HEPG2_24H:O08
Homo sapiens, Harmonizome dataset Carcinogenome Chemical Perturbation Carcinogenicity Signatures

promethazine 40.4 um perturbation at 24 h in HEPG2 (Carcinogenome)

Set type: small molecule perturbation
Association: gene-small molecule perturbation associations by differential expression of gene following small molecule perturbation
Measurement: gene expression by L1000 assay

Increased expression (138):
- ALDOC (aldolase, fructose-bisphosphate C)
- HERC6 (HECT and RLD domain containing E3 ubiquitin protein ligase family member 6)
- NSDHL (NAD(P) dependent 3-beta-hydroxysteroid dehydrogenase NSDHL)
- GSTZ1 (glutathione S-transferase zeta 1)
- ELOVL6 (ELOVL fatty acid elongase 6)
- DDIT4 (DNA damage inducible transcript 4)
- TRIB3 (tribbles pseudokinase 3)
- ABHD4 (abhydrolase domain containing 4, N-acyl phospholipase B)
- CCDC92 (coiled-coil domain containing 92)
- HMGCR (3-hydroxy-3-methylglutaryl-CoA reductase)
- CIAO3 (cytosolic iron-sulfur assembly component 3)
- FAIM (Fas apoptotic inhibitory molecule)
- P4HTM (prolyl 4-hydroxylase, transmembrane)
- ECH1 (enoyl-CoA hydratase 1)
- STAP2 (signal transducing adaptor family member 2)
- STIMATE (STIM activating enhancer)
- UBE2L6 (ubiquitin conjugating enzyme E2 L6)
- FDFT1 (farnesyl-diphosphate farnesyltransferase 1)
- MAPKAPK5 (MAPK activated protein kinase 5)
- RAP1GAP (RAP1 GTPase activating protein)
- STK10 (serine/threonine kinase 10)
- SHB (SH2 domain containing adaptor protein B)
- TBC1D31 (TBC1 domain family member 31)
- SCGB1D1 (secretoglobin family 1D member 1)
- ABCC5 (ATP binding cassette subfamily C member 5)
- CDK7 (cyclin dependent kinase 7)
- RBM15B (RNA binding motif protein 15B)
- ZFP36 (ZFP36 zinc finger CCCH-type)
- GPC1 (glypican 1)
- H2BC12 (H2B clustered histone 12)
- NUDT9 (nudix hydrolase 9)
- CXCL2 (C-X-C motif chemokine ligand 2)
- STX4 (syntaxin 4)
- LMBR1 (limb development membrane protein 1)
- MTERF3 (mitochondrial transcription termination factor 3)
- IFI44L (interferon induced protein 44 like)
- NUPR1 (nuclear protein 1, transcriptional regulator)
- LPGAT1 (lysophosphatidylglycerol acyltransferase 1)
- CHMP6 (charged multivesicular body protein 6)
- DIPK1A (divergent protein kinase domain 1A)
- TRAPPC6A (trafficking protein particle complex subunit 6A)
- SLC27A3 (solute carrier family 27 member 3)
- PNPLA3 (patatin like domain 3, 1-acylglycerol-3-phosphate O-acyltransferase)
- FOXO4 (forkhead box O4)
- TESK1 (testis associated actin remodelling kinase 1)
- TAF2 (TATA-box binding protein associated factor 2)
- PTPRK (protein tyrosine phosphatase receptor type K)
- AMDHD2 (amidohydrolase domain containing 2)
- ABHD6 (abhydrolase domain containing 6, acylglycerol lipase)
- IRF9 (interferon regulatory factor 9)
- SOAT2 (sterol O-acyltransferase 2)
- MMAB (metabolism of cobalamin associated B)
- MTHFD2 (methylenetetrahydrofolate dehydrogenase (NADP+ dependent) 2, methenyltetrahydrofolate cyclohydrolase)
- NIPSNAP1 (nipsnap homolog 1)
- SQLE (squalene epoxidase)
- SLC2A6 (solute carrier family 2 member 6)
- HPCA (hippocalcin)
- ARID4B (AT-rich interaction domain 4B)
- COL21A1 (collagen type XXI alpha 1 chain)
- OSGIN1 (oxidative stress induced growth inhibitor 1)
- CCNA1 (cyclin A1)
- TRIM13 (tripartite motif containing 13)
- DHCR24 (24-dehydrocholesterol reductase)
- EFCAB6 (EF-hand calcium binding domain 6)
- GAL3ST1 (galactose-3-O-sulfotransferase 1)
- GDPD5 (glycerophosphodiester phosphodiesterase domain containing 5)
- CETN2 (centrin 2)
- DCUN1D4 (defective in cullin neddylation 1 domain containing 4)
- FUT1 (fucosyltransferase 1 (H blood group))
- ROGDI (rogdi atypical leucine zipper)
- SCD (stearoyl-CoA desaturase)
- ERBIN (erbb2 interacting protein)
- TIPARP (TCDD inducible poly(ADP-ribose) polymerase)
- VAV3 (vav guanine nucleotide exchange factor 3)
- WASF3 (WASP family member 3)
- MX1 (MX dynamin like GTPase 1)
- TENT4A (terminal nucleotidyltransferase 4A)
- CDKL3 (cyclin dependent kinase like 3)
- CEBPA (CCAAT enhancer binding protein alpha)
- DNAJB2 (DnaJ heat shock protein family (Hsp40) member B2)
- TWF2 (twinfilin actin binding protein 2)
- MYLK (myosin light chain kinase)
- YEATS2 (YEATS domain containing 2)
- RNF19A (ring finger protein 19A, RBR E3 ubiquitin protein ligase)
- PLA2G4A (phospholipase A2 group IVA)
- WFS1 (wolframin ER transmembrane glycoprotein)
- ATP11B (ATPase phospholipid transporting 11B (putative))
- PGAP3 (post-GPI attachment to proteins phospholipase 3)
- ROM1 (retinal outer segment membrane protein 1)
- SLC52A1 (solute carrier family 52 member 1)
- CIRSR (corepressor of RBPJ and splicing regulator)
- PLP2 (proteolipid protein 2)
- RTN1 (reticulon 1)
- TRAK2 (trafficking kinesin protein 2)
- YARS1 (tyrosyl-tRNA synthetase 1)
- SH3D19 (SH3 domain containing 19)
- KCTD5 (potassium channel tetramerization domain containing 5)
- DHX58 (DExH-box helicase 58)
- CCDC51 (coiled-coil domain containing 51)
- PIK3CA (phosphatidylinositol-4,5-bisphosphate 3-kinase catalytic subunit alpha)
- PRSS12 (serine protease 12)
- DDX42 (DEAD-box helicase 42)
- CLCA2 (chloride channel accessory 2)
- INSIG2 (insulin induced gene 2)
- CTNND1 (catenin delta 1)
- CCL2 (C-C motif chemokine ligand 2)
- PCLO (piccolo presynaptic cytomatrix protein)
- GFOD1 (Gfo/Idh/MocA-like oxidoreductase domain containing 1)
- RNF113A (ring finger protein 113A)
- ORM1 (orosomucoid 1)
- H2BC21 (H2B clustered histone 21)
- IFNAR1 (interferon alpha and beta receptor subunit 1)
- TERF2IP (TERF2 interacting protein)
- PHGDH (phosphoglycerate dehydrogenase)
- SQSTM1 (sequestosome 1)
- GRB7 (growth factor receptor bound protein 7)
- TMCC1 (transmembrane and coiled-coil domain family 1)
- IFT38 (intraflagellar transport 38)
- HUNK (hormonally up-regulated Neu-associated kinase)
- SPTLC3 (serine palmitoyltransferase long chain base subunit 3)
- SBDS (SBDS ribosome maturation factor)
- EXT1 (exostosin glycosyltransferase 1)
- IFI44 (interferon induced protein 44)
- ATF4 (activating transcription factor 4)
- PLA2G12A (phospholipase A2 group XIIA)
- POLD4 (DNA polymerase delta 4, accessory subunit)
- ADGRG1 (adhesion G protein-coupled receptor G1)
- SCGB2A1 (secretoglobin family 2A member 1)
- CTIF (cap binding complex dependent translation initiation factor)
- PLAAT2 (phospholipase A and acyltransferase 2)
- TMEM165 (transmembrane protein 165)
- HSD17B11 (hydroxysteroid 17-beta dehydrogenase 11)
- CERT1 (ceramide transporter 1)
- PLA2R1 (phospholipase A2 receptor 1)
- PLXNB3 (plexin B3)
- ZFYVE26 (zinc finger FYVE-type containing 26)
- USP18 (ubiquitin specific peptidase 18)
- GRM3 (glutamate metabotropic receptor 3)

Decreased expression (163):
SLC35F2 GOLT1B PLK1 CDC20 PLEKHJ1 UBE2C CD320 CTSL MYBL2 SUV39H1 TUBB6 POLE2 HAT1 TOP2A LSM6 IARS2 CDC25B TCERG1 LDHD PCCB MYCBP CCNA2 BIRC5 PSMD2 PSRC1
IER3 ZNF586 ADI1 TSEN2 PIK3R4 ZDHHC6 RFC2 CDK1 S100A4 POLR1A ACOT9 NDUFB3 STMN1 YKT6 HMMR HACD3 DPH2 PGAM4 RNASE7 NUP85 EXOSC9 MELK CDK4 ILK PLCB3
SKIC2 CDCA8 PSMG1 PARP1 EED GFUS GTF2A2 SPAG4 PLOD3 NLRP2B CCNB1 EBNA1BP2 ZNF274 DHX29 RPA3 TSPAN4 COQ10B ITGAE AXIN1 DLGAP5 MRPL39 NCAPG2 DDX46 ELAVL1 NUP93
TP53RK BLM CRYZ MKI67 CTNNAL1 MRPS16 MRPL12 MCM10 KIF14 SF3A2 MAD2L1 CDCA3 MIS18A FOXM1 RUVBL1 SLC7A5 NOLC1 RPP30 KIFBP DIRAS3 HDAC2 ASF1B TRIP13 NUP107 TTK
BAG2 UBE2S VDAC1 ATP5MF SDHB POLR2I STAMBP NCAPH SNX11 PKIG SMNDC1 NRIP1 MYBBP1A AURKB PSMA3 INPP5E MDC1 DDB2 POLA2 DCK KIFC1 HEATR1 MAPK13 FBXO5 SF3A1
SLIRP KIF11 CCT7 SNRPF REEP4 SLC35B1 TOPBP1 XRCC5 CDKN2A EPB41L2 ATP5MC1 ECHDC1 DMAP1 ZNF83 FASTKD5 RPN1 SNRPG LSM3 COQ3 RPS5 CAPRIN2 ATP6V1D TIMM10 PTTG1 TUBB2A
NUP155 CCNF POP5 TPX2 SPDL1 CCT4 TMEM126B SPTAN1 CENPA KIF18B PSMA4 RBM14-RBM4 KIF4A
